Set: Rna Seq Ribo Seq Analyses Cpt-Treated GSE96643 1
Species: Homo sapiens
Database: Enrichr library RNAseq Automatic GEO Signatures Human
Study: GSE96643
Set type: genes differentially expressed between conditions of a GEO RNA-seq study

Up-regulated or higher (250):
AAMP, ABCA2, AC010970.2, ACADVL, ADAM15, ADM, AKAP17A, ALDOA, ANKRD9, AP2M1, ARC, ARPC1B, ATF3, ATP5F1B, ATP6AP1, ATP6AP2, ATP6V0B, BAG6, BBC3, BBLN, BCAM, BCAP31, BRICD5, BSG, BTG2,
C11orf68, C1orf216, CBX8, CCN1, CCNL2, CD63, CD81, CDKN1A, CFL1, CH507-9B2.3, CHCHD2, CHMP2A, CHPF, CHTF18, CLBA1, COX8A, CPSF1, CRABP2, CRIP2, CST3, CTSA, DCXR, DDIT4, DDN, DDOST,
DDX11L1, DDX51, DLX3, DYNLL1, ECHS1, EIF5A, ELOB, ERGIC3, FAM219B, FAM43A, FBXL6, FDXR, FGFR3, FICD, FN1, FOS, FOSL1, FOXC1, FSCN1, FTH1, FTL, GAA, GADD45A, GADD45B, GATA2,
GDF15, GDI1, GIGYF1, GNAS, GNB2, GNS, GPAA1, GPX4, GRN, H2AJ, HAS3, HBEGF, HCFC1R1, HEXIM1, HINT1, HLA-E, HSBP1, HSPA2, HSPB1, ID1, ID2, IER2, IER5, IER5L, IGFBP2,
INTS1, IRF1, ISYNA1, JUN, JUNB, KIFC2, KLF4, LENG8, LIF, LMAN2, LRATD2, LRPAP1, LSM4, LY6E, LY6G5B, MAFB, MAFG, MAFK, MAN2C1, METRN, MEX3B, MGAT4B, MIB2, MIF, MKNK2,
MOAP1, MT-CO1, MT-CO2, MT-CYB, MT-ND4, MT-ND5, MT-ND6, MT2A, MTCH1, MTRNR2L4, MTRNR2L8, MXD4, MZT2B, NBEAL2, NDUFV1, NEU1, NHLH2, NKX3-1, NME2, NPDC1, NRARP, NSUN5P1, NUBP2, NUDT16, OAZ1,
OSBPL7, OVOL1, P4HB, PDIA6, PEBP1, PFN1, PGAM1, PGK1, PHLDA1, PHLDA2, PHPT1, PIDD1, PKD1P1, PKM, PLK3, PLLP, PLOD3, PLXNA3, PMAIP1, POLR2E, PPDPF, PPP1CA, PRDX1, PRDX2, PRSS53,
PSAP, PSMD2, PSPN, QSOX1, RETSAT, RHBDL1, RNF166, RNH1, ROMO1, RP11-371A22.1, RPL12, RPL36, RPLP1, RPLP2, RPN2, RPS12, RPS19, RPS28, RPS29, RPS6KB2, RPS9, RRAD, RSRP1, RTL10, RTL5,
RTL8C, SAT1, SCRIB, SELENOH, SERPINH1, SERTAD1, SEZ6L2, SFN, SFT2D3, SLC25A1, SLC25A39, SLC30A1, SLC61A1, SLC6A8, SMG8, SNAI1, SP6, SPINT2, SPPL2B, SSR4, TACSTD2, TAP1, TBCC, TCHH, TENT5C,
TEPSIN, THOC6, TMBIM6, TMSB10, TONSL, TOR2A, TPI1, TRAPPC5, TRIAP1, TSPAN31, TSPYL2, TXNIP, UBA1, UBA52, UBL5, UQCC4, WDR83OS, WDR90, ZCCHC3, ZFP36L1, ZFTA, ZNF213, ZNF23, ZNF703, ZNF785

Down-regulated or lower (250):
ZFP91 PIP5K1A PRP4K SMC3 ARID4B JARID2 DHX32 PIP4K2A GSK3B SYNPO2 DHX36 PUM1 PDS5B WAC CCNT2 BRIP1 TBC1D30 USP10 ELF1 ADNP EP300 JADE3 ATF7IP PHF3 TRIM33
ASXL1 FOXJ3 FAF2 SHROOM2 CTCF ANKRD50 LDLR GPBP1 WDR82 RBBP5 SIN3A ZMYND8 GIGYF2 SLC38A2 FAM120B STIL SAP130 CHD8 OSGIN2 PIK3R3 KIF21A NOL11 LARP4B GNL3 RFWD3
TRPS1 FBXO34 USP47 SNW1 RLF RASSF8 PRRC2C KAT6A TAF3 REV3L RNF4 PRR11 LEO1 RAB30 BARD1 NSD1 TNFRSF1A ANKRD17 WDR33 BMPR1B RBM27 PPP3R1 MEGF9 NDC80 TSKU
CEBPZ WDR43 ZRANB1 RBM39 TRIP11 RCOR1 MTUS1 ASPM STAM TUBD1 CKAP2 CNOT2 SETD2 ACBD3 MAPK6 RANBP2 RIF1 ZNF148 GTF2E1 WBP1L USP1 CHD9 LIN54 SLITRK6 TTK
RFC1 AMD1 SLK ZMIZ1 SP3 TOMM70 MED13L KIF2A ABL1 RNF19A GPATCH2 RNF43 PTPN1 UBR2 GNA13 DAAM1 CDC27 PHIP FRS2 ZMYM2 PIK3R1 WWP1 CHD7 TASOR2 CXXC5
TRIM24 HJURP SETX ZC3H13 DYNC1LI1 MSH6 MTMR3 BAZ1A UGCG FOXK2 ARHGAP12 RBM25 ARHGAP32 KIF11 MCM10 GATA3 BLM ESF1 KMT2E MRTFB CHD2 PPP4R2 BRD2 ANKHD1-EIF4EBP3 KIF23
PALS1 KITLG MARCHF7 RPRD2 ARID2 FAM111B NET1 MYO9A NIPBL BDP1 RSF1 BRCA2 CSTF1 PHF20 MTMR12 AMBRA1 SGMS1 SETD5 TET2 CREBBP APPBP2 PLEKHF2 UBE2G1 TAOK1 EMSY
E2F3 DBF4 ZNF146 AURKA HMGCR CDV3 PPP1R12A TDG CEP350 PPP4R3A CHD1 NFE2L2 CDK12 TLK2 NRIP1 SEC24B SLC25A32 MGA FIP1L1 CHD6 TMPO NUP153 RRP1B TMF1 TNKS2
LUZP1 BAZ1B VANGL1 PRLR FNBP4 C19orf48P ZNF609 MED13 COIL ATAD2 RYBP UBL3 CDC42SE2 IRS1 AHCTF1 RFX7 PPIG SQLE POLD3 WAPL UBE2O LTV1 ADNP2 CAMSAP2 NCOA3
TLK1 GPBP1L1 APC NAA15 MIS18BP1 RBM5 SART3 TBK1 IST1 LEMD3 OXR1 DEPDC1 KIF20B FBXW11 SMURF2 CCNA2 GOLGB1 ZZZ3 ANKRD12 GRHL2 GOLPH3 SINHCAF DTL YTHDF2 TANC1
